Organism: Mus musculus (genes given as human orthologs)
Source: ChEA3 benchmark signatures
Content: genes that go down after a single transcription factor is knocked out, knocked down or overexpressed (GEO study)

Genes (226):
AASDH, ABHD14A, ABHD14B, ABRACL, ACKR1, ACOT13, ACYP2, ADPGK, AIRN, AKAP8, ALAS2, AMY1A, ANKRD16, ANXA3, AP3S1, APPL2, ARGLU1, ARL1, ATP11B, ATP5F1E, ATP5MK, BRK1, C1QB, CALML4, CARMIL1,
CCDC90B, CCN2, CCNL1, CCNL2, CD52, CD74, CEP20, CETN3, CFH, CHKB, CHMP2A, CIAO2A, CLK1, CLK4, CNIH1, CNPY1, COA3, COL1A1, COL1A2, COL3A1, COL6A3, COMMD3, COPS9, COQ2, COX6C,
COX7A2L, CSTB, CTSS, DDX3Y, DNAJC15, DPY30, DSE, DUSP11, DUSP22, EFEMP1, EGR1, ERO1A, F13A1, FABP4, FAP, FAU, FCGR3A, FIRRE, FMO1, FMOD, FUS, FYCO1, GAS5, GCKR, GCSH,
GJB6, GLB1L3, GNAT1, GNAT2, GNG10, GNL3, GPX1, GPX3, GPX4, H4C8, HDHD3, HNRNPA2B1, HNRNPDL, HTRA1, IL18, IL2, IMMP1L, INTS6L, ISCA2, LAMTOR3, LBR, LENG8, LILRB4, LRIT1, MALAT1,
MBD6, MBIP, MEG3, MGP, MIRLET7D, MMP13, MPP4, MRC1, MRPL32, MRPS18C, NDUFB6, NEAT1, NEDD8, NEUROD1, NME2, NUPR1, OGT, OLFML3, OMD, ORMDL2, PAIP2, PEX2, PF4, PGM5, PIGP,
PNISR, PNN, PNPLA3, POSTN, PPBP, PPIC, PPIP5K1, PTGDS, PTPN20, RBM7, RHO, RNASE4, RPGR, RPGRIP1, RPL10, RPL10A, RPL22L1, RPL24, RPL26, RPL27A, RPL32, RPL34, RPL35A, RPL36A, RPL39,
RPL9, RPLP0, RPS12, RPS19, RPS21, RPS23, RPS27A, RPS27L, RPS29, RPS5, RPS8, RSPH10B, RSRP1, S100A10, S100A11, S100A6, S100A8, S100A9, SAT1, SDF2, SDHD, SEC61G, SELENOP, SFRP2, SLC25A14,
SLC38A2, SLC38A6, SLC47A1, SLIRP, SMIM15, SMUG1, SNED1, SNHG1, SNHG11, SNHG6, SNHG8, SNORD47, SNRNP27, SNRPE, SNRPG, SNX2, SPINK4, SPP1, SPTSSA, SREK1, SRGN, STX16, SULT1A1, SUMO1, SYNDIG1L,
TAGLN, TC2N, TET2, TIAL1, TIMM8B, TMEM128, TMEM18, TMEM256, TMEM42, TMEM68, TMSB10, TMSB4X, TOMM20, TPM4, TRIP6, TTC13, TXNDC17, TYROBP, TYW5, UBA52, UPF3B, VTI1B, WSB1, ZCCHC7, ZDHHC16,
ZFC3H1

Experiment: NEUROD1 KO MOUSE GSE35396 CREEDSID GENE 3089 DOWN
